Reassessment Exosome Composition GSE125905 1
Homo sapiens, Enrichr library RNAseq Automatic GEO Signatures Human

Study: GSE125905
Set type: genes differentially expressed between conditions of a GEO RNA-seq study

Up-regulated or higher (250):
ABC7-42404400C24.1, ABCC9, AC004813.1, AC004953.1, AC005014.5, AC005086.2, AC005154.7, AC009060.1, AC009299.4, AC026150.6, AC026248.1, AC069513.1, AC073333.1, AC079753.4, AC115115.4, AC130709.1, AC139712.2, AC145141.1, AC145212.2, ACER1, ACHE, ACKR1, ACTA1, ADRB2, ADRB3,
AHCYP3, AL023875.1, AL353898.1, AL590235.1, ALPP, ANKMY1, AP006285.1, AP006285.2, APOC2, AQP3, ARL10, ARMC10, ARSDP1, ASIC3, ATF6B, B3GNT6, BCAM, BEST2, BICRA, BLK, C15orf40, C20orf144, C2CD3, CCDC159, CFAP70,
CFB, CH17-431G21.1, CHRD, CIMAP1B, COLEC11, CPT1C, CROCC2, CROCCP2, CTC-281F24.5, CTD-2587H24.1, DCBLD2, DDX11L9, DDX51, DECR2, DLGAP3, DLK2, EGR3, EID2B, ELOCP33, ENTREP3, EYA3, FABP3, FAM163A, FAM169BP, FAM197Y9,
FAM27D1, FAM27E2, FAM86MP, FAM9A, FOXI2, FTO, FXYD1, GAD2, GATD1, GBA1, GDF5-AS1, GLB1L, GOLGA6L1, GOLGA6L2, GOLGA8UP, GPD1, GPS2P2, GSG1L, GTF2IP11, HAP1, HMOX1, HPCA, HSPB6, ICOSLG, INKA2,
IQCC, ITGA7, ITGB3BP, KCNC3, KDELR1, KLK4, KRT15, KRTAP10-1, LCN8, LCNL1, LDHBP1, LFNG, LPAR5, LTBP3, MAPK8IP2, MC1R, MCCD1P2, MEIS3, METTL21A, MICAL3, MIER2, MST1P2, MT-ATP6, MT-CYB, MT-ND2,
MT-ND4, MT-ND5, MT-ND6, MUC12, MUC2, MUC3A, MUC4, MUC5AC, MUC5B, MUC6, MYH7B, NALF2, NBPF6, NEURL1, NR4A3, NXNL1, NXPH3, ONECUT1, OPA3, OR52K3P, OTOP2, P3H4, PARP15, PATE3, PCSK5,
PDLIM4, PGM5P2, PIANP, PIF1, PIGO, PLBD2, PLOD1, PPT2, PROM2, PRR34, PRR36, PRRT1, PRRT2, PSMB11, PSORS1C2, PTPRZ1, PYGM, R3HDM2P2, RASA4, RASEF, RBM28, REV3L, ROBO3, RP11-104H15.12, RP11-1109M24.13,
RP11-1109M24.7, RP11-124D2.7, RP11-12A20.4, RP11-12A20.6, RP11-192H23.4, RP11-208P4.1, RP11-229P13.2, RP11-274B21.12, RP11-347C12.3, RP11-404K5.2, RP11-434D2.9, RP11-434H6.2, RP11-452D2.2, RP11-460E7.8, RP11-566K19.5, RP11-574E24.3, RP11-624J6.2, RP11-989E6.11, RP13-347D8.7, RPL23AP84, RUNDC3A, SAMHD1, SCRT2, SEZ6, SHANK1,
SKIDA1, SLC12A5, SLC17A7, SLC22A20P, SLC29A4, SLC35G6, SLC38A5, SLC4A1APP1, SLC4A5, SLC6A17, SLC9A4, SMG1P7, SPACA6, SPATA31A7, SPEG, SPI1, SPP2, SSC5D, SUMO2P17, SYNE2, SYNGAP1, SYNPO2L, TBC1D3, TBX6, TCF21,
TEX22, TMEM127, TMEM179, TMEM190, TNNI2, TNRC18P2, TP53TG5, TPBGL, TTYH1, UGT8, VN1R2, VN1R33P, VSIG1, WASH5P, WDR97, WFDC1, WFIKKN1, WNK4, XKR9, YIF1B, YJEFN3, ZMYND10, ZNF440, ZNF517, ZSWIM5P3

Down-regulated or lower (250):
EIF4B, CENPE, H2BC4, FLNA, ZBTB6, LDHB, H4C11, PKM, PAQR3, EEF2, RPL31, SRSF1, TWF1, RPLP2, ATG4C, RPS6, TUBB4B, EIF4G2, RPS18, NUFIP1, FTH1, NRSN1, SEPTIN10, TAX1BP1, CTNNB1,
RPS12, H2AC19, RPL3, HSP90AA1, RPL17, DPPA4, SLC25A5, RPS8, YWHAQ, BTC, IPO7, PERP, RPS27A, CHCHD2, KRT19, CCND1, SP3, BBS7, EEF1E1, BTBD9, TXN, RPL18, KRT8, BTF3, EIF4A2,
RPS3A, PBK, EIF3E, CCT4, STAG2, NSFP1, TENT4B, TMSB10, ATP5F1B, CCT8, VPS13C, PSG2, PLLP, PARD6B, DDIT4, HSP90AB1, DUSP6, WDHD1, PCNA, ACTG1, EEF1G, PRPS2, MAGOHB, EPRS1, GPM6A,
S100A6, ZMYM1, TOP2A, RPLP0, RPL11, DDX3X, SRSF6, KLF5, RPL19, RP11-217O12.1, NET1, USP12, H4C5, H1-5, RPL41, OAT, UBC, HSPA8, PCMTD1, RPS5, H3C2, CLTC, MYL12B, PTMA, ALDOA,
RP11-325O24.5, DDX60, GLUD1, SWT1, YBX1, ZNF367, COPB1, CTD-2535L24.2, POF1B, ANKRD37, PABPC1, H4C2, RPS25, RPL5, PLA2G4A, NEDD1, ING3, TUBB, VCPKMT, NABP1, LDHA, H2AZ1, HNRNPK, HMGB2, STK26,
BRAF, MARK1, RPL6, ANXA2, ATAD1, TRAK2, TPI1, BLTP1, RPS11, PI4K2B, LPAR4, TMTC3, H3C7, ATP6V1G1, PSMA1, RPL39, RPL26, GLO1, RPL9P8, MIF, CDCA2, CDC7, RPL18A, H1-4, RPL36,
RPS23, RBPJP5, EZR, RPS4X, PGK1, HNRNPF, OFD1P8Y, DUSP5, RPL7A, RPL8, NCALD, NUF2, BCLAF1, MSX1, ACTB, RPL7, SLC25A37, TRMT10A, EEF1B2, TPT1, RPL13A, KIF5B, ESD, COL6A3, MTMR1,
DARS1, H2AC6, RP4-569D19.5, S100P, BNIP3L, STRAP, RPL10, MORF4L2, RPSA, MRPS35, NPM1, RAD21, ZNF302, ARHGAP29, ARF4, CDK1, TMSB4X, POT1, COX7C, EEF1A1, GDI2, KHDRBS1, RPS2, H1-3, SNRPB2,
PJA2, NCAPG, TUBA1B, CD47, CHMP2B, JAK2, GMFB, HSPA4, RPL10A, PAPSS2, CSDE1, CAT, RPS17, CSE1L, RPL29, ACSL4, UBB, ENO1, GSTP1, PPP1CB, SAT1, KRT18, NUP153, GHITM, SAMTOR,
RPL27, PPEF2, RPL12, H2BC5, ANP32B, CCNG1, NARS1, CNBP, RPL35, FTL, PRDX5, CKS2, SINHCAFP3, DEK, SCEL, RPS27, H3C10, GAPDH, HSPD1, H1-2, RAD54B, FH, RPS10, RBM45, RPL4
